Set: CPC006 SNUC5 6H-vorinostat-11.1
Species: Homo sapiens
Database: Enrichr library LINCS L1000 Chem Pert
Set type: genes differentially expressed after treatment with a drug or compound
Resource: https://clue.io/

Up-regulated or higher (142):
- ACAA2 (acetyl-CoA acyltransferase 2)
- ACKR5 (atypical chemokine receptor 5)
- ADCK2 (aarF domain containing kinase 2)
- AHCYL2 (adenosylhomocysteinase like 2)
- AKR1C3 (aldo-keto reductase family 1 member C3)
- ALAS1 (5'-aminolevulinate synthase 1)
- ANKRA2 (ankyrin repeat family A member 2)
- APEH (acylaminoacyl-peptide hydrolase)
- APMAP (adipocyte plasma membrane associated protein)
- APOOL (apolipoprotein O like)
- APPBP2 (amyloid beta precursor protein binding protein 2)
- ARHGAP35 (Rho GTPase activating protein 35)
- BAP1 (BRCA1 associated deubiquitinase 1)
- BBIP1 (BBSome interacting protein 1)
- BCL7B (BAF chromatin remodeling complex subunit BCL7B)
- BIRC2 (baculoviral IAP repeat containing 2)
- C11orf71 (chromosome 11 open reading frame 71)
- C1QA (complement C1q A chain)
- C1QB (complement C1q B chain)
- C2CD2L (C2CD2 like)
- C9ORF38
- CA14 (carbonic anhydrase 14)
- CA5BP1 (carbonic anhydrase 5B pseudogene 1)
- CACNB2 (calcium voltage-gated channel auxiliary subunit beta 2)
- CALM1 (calmodulin 1)
- CAMK2B (calcium/calmodulin dependent protein kinase II beta)
- CAPN9 (calpain 9)
- CAPRIN1 (cell cycle associated protein 1)
- CCDC144A (coiled-coil domain containing 144A)
- CCDC59 (coiled-coil domain containing 59)
- CCKBR (cholecystokinin B receptor)
- CCNA1 (cyclin A1)
- CD33 (CD33 molecule)
- CD3E (CD3 epsilon subunit of T-cell receptor complex)
- CD44 (CD44 molecule (IN blood group))
- CD8B (CD8 subunit beta)
- CDKN2A (cyclin dependent kinase inhibitor 2A)
- CEACAM3 (CEA cell adhesion molecule 3)
- CEP68 (centrosomal protein 68)
- CLU (clusterin)
- CMAS (cytidine monophosphate N-acetylneuraminic acid synthetase)
- COL18A1 (collagen type XVIII alpha 1 chain)
- COPS7B (COP9 signalosome subunit 7B)
- COPS8 (COP9 signalosome subunit 8)
- COPZ2 (coat protein complex I subunit zeta 2)
- COQ8A (coenzyme Q8A)
- CTNNA1 (catenin alpha 1)
- CTSS (cathepsin S)
- DNASE1L3 (deoxyribonuclease 1L3)
- DPT (dermatopontin)
- DR1 (down-regulator of transcription 1)
- DRD1 (dopamine receptor D1)
- DRP2 (dystrophin related protein 2)
- DST (dystonin)
- DTNA (dystrobrevin alpha)
- DYNC1LI2 (dynein cytoplasmic 1 light intermediate chain 2)
- EDA2R (ectodysplasin A2 receptor)
- EIF2S2 (eukaryotic translation initiation factor 2 subunit beta)
- ENSA (endosulfine alpha)
- EPS8L1 (EPS8 signaling adaptor L1)
- ETV2 (ETS variant transcription factor 2)
- EXOG (exo/endonuclease G)
- FBXO24 (F-box protein 24)
- FYN (FYN proto-oncogene, Src family tyrosine kinase)
- GADD45A (growth arrest and DNA damage inducible alpha)
- GAPDH (glyceraldehyde-3-phosphate dehydrogenase)
- GHR (growth hormone receptor)
- GNAQ (G protein subunit alpha q)
- GOLGA1 (golgin A1)
- GPD2 (glycerol-3-phosphate dehydrogenase 2)
- GRM1 (glutamate metabotropic receptor 1)
- GTF2E2 (general transcription factor IIE subunit 2)
- GTF2H3 (general transcription factor IIH subunit 3)
- H2AX (H2A.X variant histone)
- HAVCR1 (hepatitis A virus cellular receptor 1)
- HERC6 (HECT and RLD domain containing E3 ubiquitin protein ligase family member 6)
- HES1 (hes family bHLH transcription factor 1)
- HLA-F-AS1 (HLA-F antisense RNA 1)
- IGHM (immunoglobulin heavy constant mu)
- IQGAP1 (IQ motif containing GTPase activating protein 1)
- ISG20 (interferon stimulated exonuclease gene 20)
- ITGB3 (integrin subunit beta 3)
- KAT7 (lysine acetyltransferase 7)
- KHDRBS3 (KH RNA binding domain containing, signal transduction associated 3)
- KLHL35 (kelch like family member 35)
- LGALS8 (galectin 8)
- LHCGR (luteinizing hormone/choriogonadotropin receptor)
- MAP3K4 (mitogen-activated protein kinase kinase kinase 4)
- MIA2 (MIA SH3 domain ER export factor 2)
- MMP1 (matrix metallopeptidase 1)
- NPEPL1 (aminopeptidase like 1)
- NQO1 (NAD(P)H quinone dehydrogenase 1)
- NR0B1 (nuclear receptor subfamily 0 group B member 1)
- NR0B2 (nuclear receptor subfamily 0 group B member 2)
- NR2F6 (nuclear receptor subfamily 2 group F member 6)
- NR3C1 (nuclear receptor subfamily 3 group C member 1)
- PAGR1 (PAXIP1 associated glutamate rich protein 1)
- PGM1 (phosphoglucomutase 1)
- PKLR (pyruvate kinase L/R)
- PLPBP (pyridoxal phosphate binding protein)
- PLS1 (plastin 1)
- PMPCA (peptidase, mitochondrial processing subunit alpha)
- PNLIPRP2 (pancreatic lipase related protein 2 (gene/pseudogene))
- POLR1HASP (POLR1H antisense, pseudogene)
- PRCP (prolylcarboxypeptidase)
- PROS1 (protein S)
- PRY (PTPN13 like Y-linked)
- PTK2B (protein tyrosine kinase 2 beta)
- PTPN12 (protein tyrosine phosphatase non-receptor type 12)
- REEP4 (receptor accessory protein 4)
- RETREG2 (reticulophagy regulator family member 2)
- REX1BD (required for excision 1-B domain containing)
- RGS5 (regulator of G protein signaling 5)
- RPA1 (replication protein A1)
- RPL18 (ribosomal protein L18)
- RREB1 (ras responsive element binding protein 1)
- SLC27A3 (solute carrier family 27 member 3)
- SLC5A6 (solute carrier family 5 member 6)
- SOX11 (SRY-box transcription factor 11)
- ST3GAL6 (ST3 beta-galactoside alpha-2,3-sialyltransferase 6)
- STK10 (serine/threonine kinase 10)
- TMEM230 (transmembrane protein 230)
- VCAM1 (vascular cell adhesion molecule 1)
- WASHC3 (WASH complex subunit 3)
- WSB2 (WD repeat and SOCS box containing 2)
- XRCC4 (X-ray repair cross complementing 4)
- ZNF586 (zinc finger protein 586)
- ZNF821 (zinc finger protein 821)
- ZNF83 (zinc finger protein 83)
- ZNF839 (zinc finger protein 839)
- ZNF84 (zinc finger protein 84)
- ZNF862 (zinc finger protein 862)
- ZNF91 (zinc finger protein 91)
- ZNF93 (zinc finger protein 93)
- ZNHIT1 (zinc finger HIT-type containing 1)
- ZNRF4 (zinc and ring finger 4)
- ZP2 (zona pellucida glycoprotein 2)
- ZPBP (zona pellucida binding protein)
- ZRSR2 (zinc finger CCCH-type, RNA binding motif and serine/arginine rich 2)
- ZSCAN16 (zinc finger and SCAN domain containing 16)
- ZYX (zyxin)
- ZZEF1 (zinc finger ZZ-type and EF-hand domain containing 1)

Down-regulated or lower (65):
- ACTR2 (actin related protein 2)
- AGPAT5 (1-acylglycerol-3-phosphate O-acyltransferase 5)
- AKAP13 (A-kinase anchoring protein 13)
- ALMS1 (ALMS1 centrosome and basal body associated protein)
- ANK2 (ankyrin 2)
- APC2 (APC regulator of Wnt signaling pathway 2)
- API5 (apoptosis inhibitor 5)
- APOC4 (apolipoprotein C4)
- ARHGEF17 (Rho guanine nucleotide exchange factor 17)
- ARHGEF7 (Rho guanine nucleotide exchange factor 7)
- ARL4A (ARF like GTPase 4A)
- ASGR1 (asialoglycoprotein receptor 1)
- ASGR2 (asialoglycoprotein receptor 2)
- ATP2A3 (ATPase sarcoplasmic/endoplasmic reticulum Ca2+ transporting 3)
- ATP6V1E1 (ATPase H+ transporting V1 subunit E1)
- ATP9A (ATPase phospholipid transporting 9A)
- AURKA (aurora kinase A)
- BBS7 (Bardet-Biedl syndrome 7)
- BCL2L10 (BCL2 like 10)
- BRCA2 (BRCA2 DNA repair associated)
- C2CD2 (C2 calcium dependent domain containing 2)
- CACNG2 (calcium voltage-gated channel auxiliary subunit gamma 2)
- CD55 (CD55 molecule (Cromer blood group))
- CDK5RAP3 (CDK5 regulatory subunit associated protein 3)
- CDKN1C (cyclin dependent kinase inhibitor 1C)
- CEP104 (centrosomal protein 104)
- CEP164 (centrosomal protein 164)
- CSNK1A1 (casein kinase 1 alpha 1)
- CSPG5 (chondroitin sulfate proteoglycan 5)
- DDX19A (DEAD-box helicase 19A)
- FTSJ1 (FtsJ RNA 2'-O-methyltransferase 1)
- GABBR2 (gamma-aminobutyric acid type B receptor subunit 2)
- GPATCH8 (G-patch domain containing 8)
- HFE (homeostatic iron regulator)
- HLA-DMA (major histocompatibility complex, class II, DM alpha)
- JADE2 (jade family PHD finger 2)
- JMJD6 (jumonji domain containing 6, arginine demethylase and lysine hydroxylase)
- KRT4 (keratin 4)
- LILRB3 (leukocyte immunoglobulin like receptor B3)
- LINC01565 (long independently transcribed non-coding RNA 1565)
- LIPA (lipase A, lysosomal acid type)
- METRN (meteorin, glial cell differentiation regulator)
- MYBL2 (MYB proto-oncogene like 2)
- MYL9 (myosin light chain 9)
- NIPSNAP1 (nipsnap homolog 1)
- NOX4 (NADPH oxidase 4)
- NR1H2 (nuclear receptor subfamily 1 group H member 2)
- OR7C1 (olfactory receptor family 7 subfamily C member 1)
- PCM1 (pericentriolar material 1)
- PPP1CA (protein phosphatase 1 catalytic subunit alpha)
- PPP1R17 (protein phosphatase 1 regulatory subunit 17)
- QARS
- RFX5 (regulatory factor X5)
- RUVBL1 (RuvB like AAA ATPase 1)
- SH3BP5 (SH3 domain binding protein 5)
- SMNDC1 (survival motor neuron domain containing 1)
- STAT5B (signal transducer and activator of transcription 5B)
- STXBP1 (syntaxin binding protein 1)
- TCERG1 (transcription elongation regulator 1)
- TG (thyroglobulin)
- VPS72 (vacuolar protein sorting 72 homolog)
- ZWILCH (zwilch kinetochore protein)
- ZWINT (ZW10 interacting kinetochore protein)
- ZXDB (zinc finger X-linked duplicated B)
- ZXDC (ZXD family zinc finger C)
